Gene list: CPC007 A375 24H-2-bromo-n-[3-(propionylamino)phenyl]benzamide-10.0
Species: Homo sapiens
Database: Enrichr library LINCS L1000 Chem Pert
Set type: genes differentially expressed after treatment with a drug or compound
Resource: https://clue.io/

Up-regulated or higher (34):
- RASA1 (RAS p21 protein activator 1)
- ABI2 (abl interactor 2)
- CRIM1 (cysteine rich transmembrane BMP regulator 1)
- EPB41L1 (erythrocyte membrane protein band 4.1 like 1)
- NFIB (nuclear factor I B)
- COCH (cochlin)
- GYG2 (glycogenin 2)
- CENPN (centromere protein N)
- RNPS1 (RNA binding protein with serine rich domain 1)
- ATXN10 (ataxin 10)
- C6orf62 (chromosome 6 open reading frame 62)
- AKAP13 (A-kinase anchoring protein 13)
- GUCY1B1 (guanylate cyclase 1 soluble subunit beta 1)
- CD8B (CD8 subunit beta)
- CALM1 (calmodulin 1)
- ATP2A3 (ATPase sarcoplasmic/endoplasmic reticulum Ca2+ transporting 3)
- ALDH3A1 (aldehyde dehydrogenase 3 family member A1)
- ADAM20 (ADAM metallopeptidase domain 20)
- NTRK2 (neurotrophic receptor tyrosine kinase 2)
- CHMP4A (charged multivesicular body protein 4A)
- ZNF862 (zinc finger protein 862)
- DLGAP4 (DLG associated protein 4)
- CA14 (carbonic anhydrase 14)
- NR0B1 (nuclear receptor subfamily 0 group B member 1)
- BCL2 (BCL2 apoptosis regulator)
- ARHGEF7 (Rho guanine nucleotide exchange factor 7)
- NR0B2 (nuclear receptor subfamily 0 group B member 2)
- MBNL1 (muscleblind like splicing regulator 1)
- CYB5B (cytochrome b5 type B)
- RGS9 (regulator of G protein signaling 9)
- GPRASP3 (G protein-coupled receptor associated sorting protein family member 3)
- CDC23 (cell division cycle 23)
- CEP76 (centrosomal protein 76)
- EPB41L2 (erythrocyte membrane protein band 4.1 like 2)

Down-regulated or lower (47):
ABCE1, ABR, ADAR, AIF1, AKAP13, ALOX5AP, AMIGO2, APOBEC3A, ARID1A, ASIC2, ATG3, ATP2A3, ATP5MJ, BBS7, BMP3, BSPRY, CACNA1I, CACNB1, CALU, CAPN9, CEP68, CHAC1, CNOT3, CR2, CRYGB,
CRYGC, DTX2, DVL1, ENSA, FGFR4, FMO2, IFT74, IQSEC3, ITPR1, MTCL1, NPAS2, NPBWR2, NRSN2, NRTN, NRXN2, PHC1, PPIL2, RADX, RETSAT, TAF6, TALDO1, TANC2
